Organism: Homo sapiens
Source: Enrichr library TF-LOF Expression from GEO (part 2 of 2)
Set type: genes differentially expressed after knockdown, knockout, mutation or overexpression of the named gene
Resource: http://www.ncbi.nlm.nih.gov/geo/

Up-regulated or higher, continued:
MECOM, MED1, MED10, MED11, MED13L, MED16, MED17, MED18, MED19, MED20, MED21, MED26, MED27, MED28, MED29, MED6, MED8, MEF2A, MEF2D, MEGF10, MEIS1, MEIS2, MEIS3, MELTF, MESD,
MESP1, METAP1D, METRN, METTL13, METTL17, METTL18, METTL21A, METTL23, METTL2A, METTL5, METTL8, METTL9, MEX3A, MEX3B, MEX3D, MFAP3L, MFAP5, MFF, MFGE8, MFHAS1, MFN1, MFN2, MFSD1, MFSD12, MFSD6,
MGA, MGAM, MGAT2, MGAT4A, MGC16275, MGC45800, MGME1, MGRN1, MIA3, MIB1, MIB2, MICA, MICAL2, MICALL1, MICOS10, MICOS13, MID1IP1, MIDEAS, MIEF1, MIEF2, MIEN1, MIER1, MIER2, MIGA1, MILR1,
MIMS2, MINDY3, MINK1, MIPEP, MIR1244-2, MIR4453HG, MIR622, MIR924HG, MIRLET7BHG, MIS12, MIS18A, MIS18BP1, MISFA, MIX23, MKI67, MKKS, MKLN1, MKNK2, MKRN1, MLLT10, MLLT11, MLST8, MLX, MLXIP, MMAB,
MMADHC, MMGT1, MMP10, MMP16, MMP24, MMP3, MND1, MOB1A, MOCOS, MOCS1, MOCS2, MOCS3, MON1B, MON2, MORC2, MORC2-AS1, MORC4, MORF4, MORF4L1, MORN2, MORN4, MOSMO, MOSPD1, MPC1, MPC2,
MPHOSPH9, MPP4, MPPE1, MPRIP, MPV17L, MPZL1, MR1, MRC2, MRE11, MREG, MRFAP1L1, MRGBP, MRI1, MRLC2, MRM3, MRO, MROH1, MROH2B, MRPL10, MRPL11, MRPL13, MRPL19, MRPL20, MRPL21, MRPL23,
MRPL30, MRPL36, MRPL38, MRPL39, MRPL4, MRPL42, MRPL43, MRPL44, MRPL45, MRPL46, MRPL57, MRPL9, MRPS10, MRPS15, MRPS16, MRPS18A, MRPS18B, MRPS18C, MRPS22, MRPS23, MRPS24, MRPS25, MRPS27, MRPS28, MRPS30,
MRPS35, MRPS5, MRPS6, MRPS7, MRPS9, MRRF, MRS2, MRTFA, MRTFB, MSANTD4, MSH3, MSH5, MSH6, MSI2, MSL2, MSMO1, MSRB1, MSRB2, MSRB3, MSTO1, MT1F, MT1HL1, MT2A, MTA1, MTA3,
MTAP, MTCH2, MTCL1, MTCL2, MTCL3, MTCP1, MTDH, MTERF3, MTERF4, MTF1, MTFP1, MTG1, MTG2, MTHFD2L, MTHFR, MTIF3, MTLN, MTMR10, MTMR11, MTMR12, MTMR14, MTMR2, MTMR4, MTMR6, MTNAP1,
MTR, MTRES1, MTRF1L, MTRFR, MTURN, MTUS1, MTUS2, MTX1, MUC17, MUM1, MVB12B, MVK, MXD1, MXD4, MYADM, MYBL1, MYC, MYCBP, MYDGF, MYEF2, MYH10, MYH9, MYL4, MYL6, MYLK2,
MYLK3, MYNN, MYO19, MYO1B, MYO1C, MYO3B, MYO5B, MYO6, MYO7A, MYO7B, MYO9A, MYO9B, MYOT, MYPOP, MZT1, N4BP1, N4BP2L1, NAA15, NAA30, NAA38, NAA50, NAA60, NAALAD2, NAB2, NACA,
NACC2, NAGK, NAGPA, NAGS, NAIF1, NALF1, NAMPT, NANS, NAP1L1, NAP1L5, NAPG, NARS2, NAT2, NAV1, NAXD, NBPF11, NCAPG2, NCAPH, NCAPH2, NCBP1, NCBP3, NCEH1, NCKAP1, NCKAP5L, NCOA1,
NCOA2, NCOA3, NCOA4, NCOA5, NCOA7, NCOR2, NCS1, NCSTN, NDC1, NDEL1, NDFIP1, NDFIP2, NDN, NDRG2, NDRG3, NDRG4, NDST1, NDUFA1, NDUFA10, NDUFA11, NDUFA12, NDUFA2, NDUFA8, NDUFAF2, NDUFAF3,
NDUFAF5, NDUFAF6, NDUFAF7, NDUFB2, NDUFB6, NDUFS1, NDUFS4, NDUFS7, NDUFV3, NEB, NECAP1, NECAP2, NEDD4L, NEFL, NEK3, NEK4, NEK6, NEK7, NEK9, NELFA, NEMP2, NENF, NEO1, NETO1, NEU1,
NF1, NF2, NFAM1, NFATC1, NFATC2IP, NFATC3, NFE2, NFE2L1, NFE2L2, NFIA, NFIB, NFIX, NFKB2, NFKBIB, NFKBIZ, NFRKB, NFS1, NFU1, NFYA, NFYB, NGDN, NGRN, NHEJ1, NHLRC2, NHSL3,
NIBAN2, NICOL1, NIFK, NIN, NIP7, NIPA1, NIPAL2, NIPSNAP3A, NIT2, NKIRAS1, NKIRAS2, NLGN4X, NLK, NLRP2, NLRP3, NMB, NME2, NME4, NME7, NMNAT2, NMRAL2P, NMRK1, NOA1, NOAZFP, NOC3L,
NOL11, NOL3, NOL4, NOL7, NOL9, NOLC1, NOM1, NOMO3, NONO, NOP14, NOP16, NOP53, NOP58, NOP9, NORAD, NOS1, NOTCH1, NOTCH2, NOVA1, NPAT, NPFFR1, NPFFR2, NPHP3, NPIPA1, NPL,
NPLOC4, NPM1, NPM1P12, NPM1P22, NPNT, NPR2, NPRL3, NQO1, NR0B1, NR1D1, NR1D2, NR1H2, NR2C2AP, NR2F1-AS1, NR3C1, NR6A1, NRBP1, NRG1, NRIP3, NRN1, NRP1, NRXN3, NSAP11, NSD1, NSDHL,
NSFL1C, NSG1, NSL1, NSMCE2, NSMCE4A, NSUN3, NSUN5P1, NSUN5P2, NSUN6, NT5C, NT5C3B, NT5DC1, NT5DC2, NTAN1, NTAQ1, NTF3, NTM, NTMT1, NTNG1, NTPCR, NTRK3, NUB1, NUCB2, NUCKS1, NUDCD2,
NUDCD3, NUDT12, NUDT13, NUDT16, NUDT16L1, NUDT19, NUDT21, NUDT3, NUDT4, NUDT5, NUDT9, NUFIP2, NUP107, NUP153, NUP155, NUP160, NUP214, NUP35, NUP37, NUP43, NUP54, NUP58, NUP98, NUS1, NUS1P3,
NXN, NXPE3, NXPH2, NXT1, NXT2, NYNRIN, OARD1, OAS3, OAZ1, OAZ2, OBI1, OBSCN-AS1, OBSL1, OCEL1, OCRL, ODAD2, ODAD4, ODAPH, ODF2L, OGFOD1, OGFOD3, OGFRL1, OGG1, OGT, OIP5-AS1,
OLFML2A, OLFML3, OLFR1102, OLIG2, OMA1, ONECUT2, OPA3, OPCML, OR2B2, OR7E156P, OR7E35P, OR7E38P, OR7E47P, ORAI2, ORC1, ORC3, ORC5, ORMDL3, OS9, OSBP2, OSBPL10, OSBPL3, OSBPL9, OSCP1, OSER1,
OSGEPL1, OSGIN1, OSMR, OSTM1, OTUB1, OTUD1, OTUD7B, OTULIN, OVOS2P, OXA1L, OXR1, OXSM, P3H1, P3H2, P4HA1, P4HA2, PA2G4, PAAF1, PABIR1, PABIR2, PABIR3, PABPC4, PACC1, PACRGL, PACS1,
PACS2, PACSIN3, PAFAH2, PAG1, PAGE2B, PAGR1, PAIP1, PAIP2, PAK1, PAK2, PAK4, PALB2, PALM2AKAP2, PALM3, PALS2, PAN3, PAN3-AS1, PANK1, PANK2, PANK3, PAOX, PAPLN, PAPOLA, PAPPA, PAPSS1,
PAQR5, PARD3, PARD6B, PARD6G, PARL, PARP11, PARP14, PARP3, PARP6, PARP9, PART1, PARVA, PARVB, PARVG, PATJ, PATL1, PATZ1, PAX8, PAXBP1, PAXIP1, PAXX, PBK, PBRM1, PBX2, PBXIP1,
PCBD2, PCBP1, PCBP1-AS1, PCBP2, PCCB, PCDH18, PCDH7, PCDH8, PCDH9, PCDHA1, PCDHA12, PCDHA5, PCDHA6, PCDHB10, PCDHB11, PCDHB12, PCDHB16, PCDHB18P, PCDHB2, PCDHB3, PCDHB5, PCDHB6, PCF11, PCGF3, PCGF5,
PCGF6, PCLAF, PCM1, PCMT1, PCMTD1, PCMTD2, PCNP, PCNX1, PCNX2, PCNX4, PCTP, PCYOX1, PCYOX1L, PCYT1A, PDCD11, PDCD1LG2, PDCD2, PDCD4, PDCD5, PDCD6IP, PDE10A, PDE12, PDE1C, PDE4DIP, PDE7A,
PDE9A, PDF, PDGFA, PDGFC, PDGFRA, PDIA3, PDIA4, PDIA6, PDIK1L, PDK3, PDLIM2, PDLIM4, PDLIM5, PDLIM7, PDP1, PDP2, PDPK1, PDPR, PDRG1, PDS5A, PDS5B, PDSS1, PDSS2, PDXK, PDXP,
PDZD11, PDZD2, PDZD8, PEAK1, PEBP1, PECAM1, PEDS1-UBE2V1, PEF1, PELI1, PELI2, PELI3, PEMT, PER2, PET117, PEX1, PEX12, PEX13, PEX19, PEX2, PEX26, PEX39, PFDN4, PFDN5, PFDN6, PFKFB2,
PFKFB4, PFKM, PFN2, PGAP2, PGAP6, PGBD3, PGCKA1, PGGHG, PGGT1B, PGK1, PGM2L1, PGM5, PGM5-AS1, PGRMC1, PHACTR2, PHACTR3, PHACTR4, PHAF1, PHC1, PHC3, PHF10, PHF11, PHF12, PHF19, PHF20,
PHF3, PHF6, PHGDH, PHIP, PHKA2, PHLDA1, PHLDA2, PHLDA3, PHLDB2, PHLPP2, PHOSPHO2, PHPT1, PHTF1, PHTF2, PHYKPL, PI3, PI4K2A, PI4KA, PI4KAP1, PI4KB, PIAS2, PIAS4, PID1, PIERCE1, PIERCE2,
PIGA, PIGB, PIGH, PIGK, PIGL, PIGP, PIGS, PIGT, PIGU, PIGV, PIGW, PIK3AP1, PIK3R1, PIK3R4, PIM3, PINX1, PIP4K2A, PIP4K2C, PIP4P1, PIR, PITHD1, PITPNA-AS1, PITPNC1, PITRM1, PKD1L2,
PKIB, PKN2, PKN3, PKP2, PLA2G15, PLA2G4B, PLA2G7, PLAA, PLAAT1, PLAAT3, PLAC8, PLAC9, PLAGL1, PLAGL2, PLAUR, PLCB1, PLCD3, PLCL2, PLCXD1, PLD1, PLEC, PLEKHA2, PLEKHA3, PLEKHA8P1, PLEKHF2,
PLEKHG3, PLEKHH1, PLEKHJ1, PLEKHM1, PLEKHM2, PLGRKT, PLK4, PLPBP, PLPP1, PLPP3, PLPP4, PLPP5, PLPP6, PLRG1, PLS1, PLSCR4, PLXDC2, PLXNA2, PLXNB2, PLXNC1, PLXND1, PMEPA1, PMF1, PMP22, PMPCA,
PMS2P1, PMS2P2, PMS2P3, PNKD, PNN, PNPLA2, PNPLA7, PNPO, POFUT1, POFUT4, POGK, POGLUT1, POLE2, POLE3, POLH, POLQ, POLR1D, POLR1E, POLR1H, POLR2H, POLR2I, POLR2M, POLR3A, POLR3C, POLR3E,
POLR3F, POLR3G, POLR3H, POLR3K, POM121, POMGNT1, PON2, POP4, POR, POTEKP, POU2F1, PPAN, PPARA, PPARD, PPAT, PPFIA1, PPFIBP1, PPHLN1, PPIC, PPIG, PPIL2, PPIP5K1, PPIP5K2, PPM1A, PPM1F,
PPM1H, PPME1, PPP1CB, PPP1R11, PPP1R15B, PPP1R16A, PPP1R17, PPP1R3D, PPP1R3E, PPP1R7, PPP2CA, PPP2R2A, PPP2R2C, PPP2R2D, PPP2R3A, PPP2R3C, PPP2R5B, PPP3CA-DT, PPP3CB, PPP3CC, PPP4C, PPP4R1L, PPP4R3A, PPP4R3B, PPP6C,
PPP6R2, PPP6R3, PPTC7, PRAG1, PRAMEF12, PRB1, PRB4, PRDM11, PRDM2, PRDM4, PRDX1, PRDX2, PRDX5, PRELID3B, PREP, PREPL, PRICKLE1, PRICKLE2, PRIM2, PRKAA2, PRKAB2, PRKACB, PRKAG2, PRKAR2A, PRKCA,
PRKCI, PRKCSH, PRKD3, PRKRA, PRKRIP1, PRMT2, PRMT3, PRNP, PRORSD1P, PROS1, PROZ, PRP4K, PRPF18, PRPF4, PRR14, PRR14L, PRR3, PRRC1, PRRC2B, PRRC2C, PRRG4, PRRX2, PRSS35, PRTFDC1, PSAT1,
PSEN2, PSG1, PSG3, PSG4, PSG5, PSG6, PSG7, PSG9, PSIP1, PSMA4, PSMA5, PSMB1, PSMB5, PSMB6, PSMD10, PSMD9, PSME3, PSMF1, PSMG3, PSTPIP2, PTBP2, PTBP3, PTDSS1, PTEN, PTER,
PTGES3L-AARSD1, PTGR3, PTHLH, PTK2, PTK7, PTMA, PTPN1, PTPN11, PTPN21, PTPN22, PTPRE, PTPRH, PTPRJ, PTPRK, PTPRO, PTPRR, PTPRS, PTTG3P, PTX3, PUF60, PURA, PURB, PURG, PUS10, PUSL1,
PVT1, PWWP2A, PXDC1, PXDN, PXK, PXN, PXN-AS1, PXYLP1, PYGO2, PYHIN1, PYM1, QDPR, QKI, QNG1, QRICH1, QRSL1, QSER1, QSOX2, QTRT1, R3HCC1, R3HDM4, RAB11A, RAB11B, RAB11FIP1, RAB11FIP3,
RAB11FIP4, RAB11FIP5, RAB14, RAB1A, RAB20, RAB22A, RAB23, RAB28, RAB2A, RAB2B, RAB34, RAB36, RAB3B, RAB40C, RAB4B, RAB5IF, RAB6B, RAB6C, RAB7A, RAB7B, RAB8B, RAB9A, RABEP1, RABEPK, RABGAP1,
RABGAP1L, RABIF, RABL2A, RABL6, RAC2, RACGAP1, RAD1, RAD23B, RAD51B, RAG2, RALGAPA1, RALGAPA2, RALGAPB, RALGPS2, RANBP10, RANGAP1, RAP1GAP2, RAP1GDS1, RAP2A, RAP2B, RAP2C, RAPGEF1, RAPGEF2, RAPGEF6, RAPH1,
RARA, RASA1, RASA2, RASAL2, RASEF, RASGEF1A, RASGRF2, RASSF3, RASSF4, RASSF5, RASSF7, RAVER2, RB1CC1, RBAK, RBBP4, RBBP8, RBBP8NL, RBBP9, RBFA, RBFOX2, RBFOX3, RBIS, RBKS, RBL1, RBM10,
RBM15, RBM15B, RBM18, RBM19, RBM22, RBM25, RBM26, RBM38, RBM7, RBM8A, RBMS1, RBMS2, RBMS3, RBMX, RBMXL1, RBPJ, RBSN, RBX1, RC3H2, RCC1, RCC2, RCHY1, RCN3, RCOR1, RCOR3,
RDH10, RDH11, RDH13, RDX, RECK, RECQL5, REEP2, REEP3, REEP6, RELCH, RELL1, REM2, REPS2, RER1, RERG, RESF1, REST, RETREG2, RETREG3, RETSAT, RFC1, RFC3, RFC5, RFFL, RFT1,
RFTN1, RFWD3, RFX7, RGL1, RGMA, RGMB, RGS16, RGS4, RGS8, RGS9, RHBDD1, RHBDD2, RHBDF2, RHEB, RHNO1, RHOA, RHOBTB1, RHOBTB3, RHOF, RHOQ, RHOU, RIBC1, RIC1, RIF1, RIGI,
RILP, RIMKLB, RIMOC1, RIN3, RIPK2, RIPOR1, RMDN1, RMDN3, RMI1, RMI2, RMND1, RMND5A, RMND5B, RMP64, RNASE4, RNASEH1, RNASEH1-DT, RNASEH2B, RNASEH2C, RNASEK, RND3, RNF10, RNF11, RNF114, RNF115,
RNF123, RNF125, RNF130, RNF138, RNF139, RNF141, RNF168, RNF181, RNF185, RNF19B, RNF20, RNF213, RNF220, RNF31, RNF34, RNF38, RNF5, RNF6, RNF7, RNFT1, RNFT2, RNLS, RNPEP, RO60, ROBO1,
ROCK1, ROGDI, ROMO1, ROPN1L, RORA, RORB, RP2, RP3-377H14.5, RPAIN, RPAP1, RPAP2, RPAP3, RPF1, RPH3AL, RPIA, RPL10, RPL10A, RPL12, RPL13, RPL13A, RPL13AP5, RPL14, RPL15, RPL17, RPL18AP3,
RPL22L1, RPL23, RPL23A, RPL23AP82, RPL26, RPL26L1, RPL29, RPL3, RPL35, RPL35A, RPL36AP52, RPL37, RPL37A, RPL39, RPL41, RPL7A, RPL7AP12, RPL7AP9, RPL7L1, RPLP0-LIKE, RPN2, RPP14, RPP25L, RPP30, RPP38,
RPP40, RPRD1A, RPRD1B, RPRD2, RPS10, RPS10-NUDT3, RPS14P3, RPS15A, RPS16, RPS17, RPS19BP1, RPS2, RPS21, RPS26, RPS26P57, RPS27L, RPS3, RPS4X, RPS6, RPS6KA5, RPS6KB1, RPS6KC1, RPS7, RPS9, RPUSD1,
RPUSD2, RPUSD4, RRAD, RRAGB, RRAGD, RRAS2, RRP1B, RRP36, RSAD1, RSBN1, RSKR, RSL1D1, RSL24D1, RSPH1, RSPH14, RSPRY1, RSRC1, RSU1, RTF2, RTL10, RTL6, RTL8A, RTN2, RTN4, RTN4IP1,
RTRAF, RUBCN, RUFY1, RUFY2, RUFY3, RUNX1, RUNX2, RUSC1, RUSC2, RUSF1, RUVBL2, RWDD2B, RXYLT1, RYK, RYR1, S100PBP, SAA2, SAAL1, SACK1G, SACK1H, SAFB2, SALL2, SAMD4A, SAMD8, SAMHD1,
SAMTOR, SAP18, SAP30BP, SAR1B, SARNP, SARS2, SART3, SAV1, SAYSD1, SBDSP1, SC5D, SCAF4, SCAMP1, SCAMP3, SCAP, SCARA3, SCARB2, SCARF2, SCARNA15, SCD5, SCFD2, SCG3, SCGB2B24, SCLY, SCMH1,
SCML1, SCML2, SCN2A, SCN3B, SCNM1, SCO1, SCOC, SCP2, SCP2D1-AS1, SCRN2, SCRN3, SCYL2, SCYL3, SDAD1, SDCBP2, SDHAF2, SDHAP2, SDHC, SDK1, SDR39U1, SDSL, SEC11C, SEC16A, SEC22C, SEC23A,
SEC24A, SEC31A, SEC61A1, SEC61A2, SEC62, SECISBP2L, SEH1L, SEL1L3, SELENOH, SELENOI, SELENOO, SELENOS, SELENOT, SEMA3A, SEMA4B, SEMA4C, SEMA4F, SEMA5A, SEMA6A, SEMA7A, SENP2, SENP3, SENP5, SEPHS1, SEPSECS,
SEPTIN10, SEPTIN5, SEPTIN6, SEPTIN7, SEPTIN9, SERAC1, SERBP1, SERF2, SERGEF, SERINC5, SERPINB1, SERPINB5, SERPINE2, SERPINH1, SERTAD1, SERTAD3, SERTAD4, SERTAD4-AS1, SESN1, SESN2, SESTD1, SET, SETBP1, SETD3, SETD4,
SETD5, SETD7, SEZ6L, SEZ6L2, SF1, SF3A2, SF3B1, SF3B5, SF3B6, SFMBT1, SFR1, SFXN1, SFXN3, SFXN4, SGCB, SGCE, SGK3, SGMS1, SGMS2, SGPL1, SGPP1, SGTB, SH2B2, SH2D5, SH3BGRL2,
SH3BGRL3, SH3BP4, SH3D19, SH3GL3, SH3GLB1, SH3GLB2, SH3PXD2A, SH3RF1, SH3RF2, SHISA5, SHISA9, SHLD1, SHLD2, SHMT2, SHOX2, SHQ1, SHROOM3, SIAE, SIGIRR, SIK2, SIKE1, SIN3B, SINHCAF, SIPA1L3, SIRAL1,
SIRAL2, SIRPB2, SIRT5, SIRT7, SIX4, SIX5, SKA2, SKIC8, SKIL, SKP1, SKP2, SLAIN1, SLAIN2, SLBP, SLC10A3, SLC12A2, SLC13A4, SLC15A4, SLC16A1, SLC16A2, SLC16A5, SLC16A6, SLC16A7, SLC17A5, SLC18A2,
SLC18B1, SLC19A1, SLC20A2, SLC23A2, SLC25A1, SLC25A14, SLC25A16, SLC25A19, SLC25A22, SLC25A24, SLC25A27, SLC25A29, SLC25A30, SLC25A32, SLC25A33, SLC25A35, SLC25A37, SLC25A39, SLC25A40, SLC25A43, SLC25A44, SLC25A46, SLC25A51, SLC25A6, SLC26A11,
SLC26A2, SLC26A6, SLC2A11, SLC2A12, SLC2A6, SLC30A1, SLC30A2, SLC30A3, SLC30A6, SLC30A7, SLC30A9, SLC31A1, SLC32A1, SLC35A2, SLC35A4, SLC35A5, SLC35B2, SLC35B3, SLC35B4, SLC35C1, SLC35D1, SLC35E1, SLC35E3, SLC35F3, SLC35F6,
SLC35G1, SLC35G2, SLC36A1, SLC36A2, SLC37A2, SLC38A1, SLC38A10, SLC38A12, SLC38A5, SLC38A7, SLC38A9, SLC39A10, SLC39A11, SLC39A13, SLC39A14, SLC39A4, SLC39A9, SLC41A1, SLC41A3, SLC44A1, SLC44A2, SLC45A3, SLC45A4, SLC49A4, SLC4A1AP,
SLC4A8, SLC50A1, SLC52A1, SLC52A2, SLC5A3, SLC5A6, SLC66A3, SLC6A10P, SLC6A16, SLC6A6, SLC6A8, SLC71A1, SLC7A2, SLC7A6OS, SLC9A1, SLC9A7, SLC9B2, SLC9D1, SLCO3A1, SLFN5, SLIRP, SLIRP-OT1, SLK, SLMAP, SLX1A,
SMAD2, SMAD3, SMAD5-AS1, SMAD9, SMAP1, SMARCA1, SMARCA2, SMARCA5, SMARCE1, SMC2, SMC3, SMCHD1, SMDT1, SMG5, SMIM10, SMIM11, SMIM13, SMIM15, SMIM19, SMIM20, SMIM7, SMIM8, SMO, SMPDL3B, SMTN,
SMU1, SMUG1, SMURF1, SMURF2, SMYD4, SNAP29, SNAP47, SNCAIP, SNHG1, SNHG11, SNHG15, SNHG16, SNHG20, SNHG3, SNHG6, SNHG7, SNHG8, SNORA14B, SNPH, SNRK, SNRNP27, SNRNP35, SNRPA1, SNRPG, SNTB2,
SNTN, SNURF, SNX1, SNX11, SNX12, SNX13, SNX16, SNX18, SNX24, SNX29, SNX3, SNX30, SNX4, SNX5, SNX6, SNX7, SNX8, SOAT1, SOBP, SOCS1, SOCS5, SOCS7, SOD2, SORT1, SOS2,
SOX17, SOX4, SOX6, SP100, SP110, SP3, SP4, SP8, SPAG1, SPAG9, SPANXB1, SPARC, SPART, SPATA2, SPATA22, SPATA2L, SPATA4, SPATA6, SPATA7, SPATC1L, SPATS2L, SPCS1, SPEG, SPEN-AS1, SPG21,
SPHK2, SPICE1, SPIN1, SPIN2B, SPIRE1, SPIRE2, SPMIP4, SPNS1, SPOCK3, SPOP, SPOPL, SPP1, SPPL3, SPRED1, SPRING1, SPRR2C, SPRR3, SPRYD3, SPSB1, SPSB2, SPTBN1, SPTBN2, SPTLC2, SPTSSA, SPTY2D1,
SQLE, SQSTM1, SRBD1, SRD5A1, SRD5A3, SRFBP1, SRGAP1, SRGAP2C, SRPK2, SRPRB, SRR, SRRD, SRRM1, SRSF1, SRSF10, SRSF3, SRSF4, SRSF6, SRSF8, SS18, SSBP1, SSBP2, SSBP4, SSH1, SSNA1,
SSR1, SSR3, SSR4P1, SSTR1, SSU72, SSX7, ST13, ST3GAL1, ST3GAL6, ST6GALNAC4, ST6GALNAC6, STAG3L4, STARD10, STARD13, STARD3NL, STARD4, STAT1, STAT2, STAT3, STAT5B, STAU2, STEAP1, STEAP2, STEAP3, STEEP1,
STIMATE, STIP1, STK10, STK17B, STK24, STK33, STK35, STK36, STK4, STK40, STMN3, STMN4, STMP1, STN1, STOML1, STOML2, STON1, STRA6, STRADA, STRN, STRN4, STT3B, STUB1, STX12, STX17,
STX2, STX4, STX6, STX7, STXBP2, STYK1, STYX, STYXL1, SUCNR1, SUDS3, SUGCT, SUGP2, SULT1A1, SULT1A2, SULT1A4, SUMO1, SUMO2, SUMO4, SUPT6H, SUPV3L1, SURF2, SURF4, SUSD1, SUSD4, SUV39H2,
SUZ12, SUZ12P1, SVIP, SWAP70, SWI5, SWINGN, SYAP1, SYDE1, SYN2, SYNCRIP, SYNE1, SYNE2, SYNGR3, SYNJ1, SYNJ2, SYNJ2BP, SYNPO, SYNRG, SYT11, SYTL2, SYTL4, SYTL5, SZRD1, TAB2, TADA2B,
TADA3, TAF11, TAF1B, TAF2, TAF4, TAF4B, TAF6L, TAF9B, TAFA5, TAGLN, TAGLN2, TAGLN3, TANC1, TANC2, TANGO2, TAOK2, TAP1, TAP2, TAPBP, TARS2, TASOR, TASP1, TATDN1, TAX1BP1, TAX1BP3,
TBC1D1, TBC1D13, TBC1D14, TBC1D16, TBC1D2, TBC1D20, TBC1D23, TBC1D24, TBC1D25, TBC1D7, TBC1D8, TBC1D9, TBC1D9B, TBCB, TBCK, TBL1X, TBL1XR1, TBL2, TBX18, TBX3, TCAIM, TCEA1, TCEA3, TCERG1L, TCF12,
TCF20, TCF25, TCF3, TCFL5, TCHH, TCP11, TCP11L1, TCTN1, TCTN2, TCTN3, TDO2, TDRKH, TDRP, TEAD2, TEAD4, TECPR1, TEDC1, TEF, TELO2, TEN1, TENM2, TENT4B, TENT5A, TENT5C, TEP1,
TEPSIN, TERF2, TET3, TEX19, TEX261, TEX30, TEX9, TFAM, TFCP2L1, TFDP1, TFE3, TFEC, TFG, TFPI, TFPT, TFRC, TGFB1I1, TGFBI, TGFBR1, TGFBR2, TGFBR3, TGIF2, TGIF2LY, TGM1, TGOLN2,
TGS1, THADA, THAP10, THAP12, THAP4, THAP5, THAP7, THAP7-AS1, THAP9-AS1, THEM4, THEMIS2, THG1L, THOC5, THOC6, THOC7, THRC, THSD1, THTPA, THUMPD1, THUMPD3, TIE1, TIFA, TIGAR, TIGD2, TIGD7,
TIMM10B, TIMM17A, TIMM17B, TIMM21, TIMM23, TIMM29, TIMM8A, TIMMDC1, TIPARP, TIPIN, TKFC, TLCD1, TLCD2, TLCD4, TLCD5, TLE1, TLE3, TLK1, TLN1, TLN2, TLNRD1, TLR11, TM2D2, TM2D3, TM6SF1,
TM7SF3, TM9SF1, TM9SF3, TM9SF4, TMA7, TMBIM4, TMBIM6, TMC7, TMCC1, TMCO6, TMED10, TMED4, TMED7-TICAM2, TMED9, TMEFF1, TMEM101, TMEM107, TMEM120A, TMEM120B, TMEM125, TMEM126B, TMEM127, TMEM131, TMEM134, TMEM135,
TMEM138, TMEM139, TMEM140, TMEM144, TMEM14A, TMEM14B, TMEM14C, TMEM150A, TMEM158, TMEM161B-DT, TMEM164, TMEM167A, TMEM168, TMEM170A, TMEM174, TMEM179B, TMEM18, TMEM181, TMEM184C, TMEM192, TMEM198, TMEM200A, TMEM200C, TMEM203, TMEM205,
TMEM209, TMEM214, TMEM216, TMEM219, TMEM220, TMEM222, TMEM230, TMEM231, TMEM245, TMEM248, TMEM25, TMEM250, TMEM254, TMEM259, TMEM260, TMEM33, TMEM37, TMEM38B, TMEM40, TMEM41A, TMEM41B, TMEM43, TMEM44-AS1, TMEM45A, TMEM50A,
TMEM50B, TMEM54, TMEM60, TMEM64, TMEM68, TMEM69, TMEM71, TMEM80, TMEM87A, TMEM9, TMEM92, TMEM98, TMEM9B, TMF1, TMLHE, TMOD2, TMOD3, TMPO, TMPRSS11E, TMPRSS3, TMSB10, TMSB4XP8, TMT1A, TMT1B, TMTC2,
TMTC3, TMTC4, TMUB2, TMX1, TMX3, TMX4, TNFAIP6, TNFRSF10B, TNFRSF1A, TNFRSF9, TNIK, TNIP2, TNKS2, TNPO1, TNPO2, TNRC6A, TNRC6B, TNRC6C, TNS1, TNS2, TOB1, TOB2, TOGARAM1, TOGARAM2, TOLLIP,
TOMM5, TONSL, TOP2B, TOP3B, TOP6BL, TOR1AIP1, TOR1AIP2, TOX3, TP53, TP53I3, TP53INP1, TP53INP2, TP53TG1, TP53TG3B, TPCN1, TPGS2, TPK1, TPM1, TPM2, TPM3, TPM3P9, TPM4, TPP1, TPRKB, TRA2B,
TRABD, TRABD2B, TRADD, TRAF4, TRAF7, TRAFD1, TRAM1, TRAPPC1, TRAPPC10, TRAPPC2, TRAPPC2L, TRAPPC6A, TRAPPC6B, TRAPPC9, TRD, TRDMT1, TREML3P, TREX1, TRIB3, TRIL, TRIM2, TRIM22, TRIM23, TRIM39, TRIM39-RPP21,
TRIM4, TRIM41, TRIM45, TRIM56, TRIM58, TRIM59, TRIM8, TRIM9, TRIOBP, TRIR, TRIT1, TRMT10A, TRMT112, TRMT13, TRMT1L, TRMT2B, TRMU, TRNP1, TRO, TRPV2, TRUB1, TSC1, TSC2, TSC22D1, TSEN15,
TSEN34, TSKS, TSKU, TSLIG2, TSLIG3A, TSNAX, TSPAN14, TSPAN2, TSPAN4, TSPAN5, TSPAN6, TSPAN9, TSPYL5, TSR1, TSR3, TSSK6, TST, TSTD2, TTC13, TTC17, TTC28-AS1, TTC29, TTC32, TTC39A, TTC39C,
TTC7B, TTC9B, TTC9C, TTI1, TTI2, TTK, TTL, TTLL12, TTLL2, TTPAL, TTTY11, TTYH2, TTYH3, TUB, TUBA1A, TUBA4A, TUBA4B, TUBB, TUBB3, TUBB6, TUBD1, TUG1, TULP3, TULP4, TUSC1,
TUSC3, TUT7, TVP23B, TWNK, TWSG1, TXLNA, TXN2, TXNDC11, TXNDC12, TXNDC15, TXNDC17, TXNDC9, TXNL4B, TXNRD3, TYW1, TYW3, U2AF1L4, U2SURP, UBA5, UBA6, UBAP1, UBASH3B, UBC, UBE2D1, UBE2D4,
UBE2E3, UBE2F, UBE2G1, UBE2G2, UBE2H, UBE2I, UBE2J2, UBE2NL, UBE2QL1, UBE2V2, UBE2W, UBE2Z, UBE3B, UBE3D, UBFD1, UBIAD1, UBL7, UBLCP1, UBOX5, UBP1, UBQLN2, UBQLN4, UBR1, UBR2, UBR5,
UBTD1, UBTD2, UBTF, UBXN2A, UBXN2B, UBXN4, UBXN7, UCHL3, UCK1, UCKL1, UCMA, UCN, UEVLD, UFC1, UFM1, UFSP2, UGCG, UGGT1, UGGT2, UGP2, UHMK1, UHRF2, UIMC1, ULBP2, ULK3,
ULK4, UMPS, UNC13B, UNC45A, UNKL, UPF3A, UPF3B, UPRT, UQCC1, UQCC2, UQCC6, UQCR10, UQCRC2, URB1-DT, URI1, URM1, USE1, USF3, USP10, USP11, USP12, USP25, USP28, USP36, USP37,
USP38, USP39, USP40, USP42, USP48, USP51, UTP11, UTP25, UTP4, UTRN, UVRAG, UVSSA, UXS1, UXT, VAMP3, VAMP5, VAMP7, VANGL2, VAPA, VASN, VAT1, VAV1, VAV2, VCF1, VCF2,
VDAC1, VDAC1P1, VDAC2, VEGFC, VGF, VIPAS39, VIRMA, VKORC1L1, VMA12, VMA22, VMN1R178, VMP1, VOPP1, VPS26B, VPS28, VPS33B, VPS35, VPS37A, VPS37B, VPS37C, VPS41, VPS52, VPS53, VRK2, VRK3,
VSIG1, VSIG10L, VSTM4, VTA1, VTI1A, VTI1B, VXN, WAC, WARS2, WASF2, WASF3, WASHC1, WASHC3, WASL, WDFY1, WDFY2, WDHD1, WDPCP, WDR12, WDR13, WDR19, WDR20, WDR24, WDR27, WDR33,
WDR35, WDR36, WDR43, WDR45B, WDR48, WDR5, WDR53, WDR55, WDR59, WDR6, WDR73, WDTC1, WFDC21P, WFDC3, WFS1, WHAMM, WHR1, WIPF1, WIPF2, WIZ, WLS, WNK1, WNT5B, WNT6, WRAP53,
WSB1, WTAP, WWC1, WWC2, WWOX, XDH, XIAP, XKR8, XPA, XPNPEP3, XPO1, XPO4, XPO5, XPO6, XPO7, XPR1, XRCC2, XRCC5, XRN1, XRN2, XYLB, XYLT1, YAP1, YBX1, YDJC,
YIPF2, YIPF3, YIPF5, YOD1, YRDC, YTHDC2, YTHDF1, YTHDF2, YWHAB, YWHAG, YY1, YY2, ZBED11, ZBED2, ZBED3, ZBED4, ZBED8L, ZBTB1, ZBTB10, ZBTB14, ZBTB18, ZBTB24, ZBTB25, ZBTB26, ZBTB3,
ZBTB34, ZBTB37, ZBTB38, ZBTB39, ZBTB4, ZBTB41, ZBTB44, ZBTB47, ZBTB7B, ZC2HC1A, ZC3H12A, ZC3H12C, ZC3H14, ZC3H3, ZC3H7A, ZC3H8, ZC3HAV1, ZC3HC1, ZCCHC10, ZCCHC17, ZCCHC2, ZCCHC24, ZCCHC3, ZCCHC4, ZCCHC9,
ZCRB1, ZDHHC16, ZDHHC18, ZDHHC2, ZDHHC20, ZDHHC24, ZDHHC3, ZDHHC4, ZDHHC5, ZDHHC7, ZDHHC8, ZDHHC9, ZEB1, ZEB1-AS1, ZER1, ZFAND1, ZFAND2A, ZFAND3, ZFAND5, ZFAND6, ZFAS1, ZFP1, ZFP12, ZFP273, ZFP3,
ZFP41, ZFP472, ZFP62, ZFP64, ZFP791, ZFP81, ZFP811, ZFP846, ZFP90, ZFP91, ZFP952, ZFPM1, ZFR, ZFTA, ZFTRAF1, ZFX, ZFYVE1, ZFYVE21, ZFYVE26, ZHX1, ZIK1, ZKSCAN1, ZMAT3, ZMYM2, ZMYM3,
ZMYM5, ZMYM6, ZMYND19, ZMYND8, ZNF107, ZNF112, ZNF138, ZNF140, ZNF141, ZNF142, ZNF148, ZNF184, ZNF19, ZNF219, ZNF22, ZNF224, ZNF226, ZNF24, ZNF25, ZNF252P, ZNF26, ZNF266, ZNF267, ZNF273, ZNF275,
ZNF277, ZNF280D, ZNF281, ZNF284, ZNF300, ZNF302, ZNF317, ZNF326, ZNF33B, ZNF341, ZNF347, ZNF35, ZNF354C, ZNF362, ZNF365, ZNF367, ZNF37BP, ZNF395, ZNF397, ZNF41, ZNF416, ZNF423, ZNF428, ZNF436, ZNF445,
ZNF451, ZNF468, ZNF473, ZNF473CR, ZNF496, ZNF500, ZNF503, ZNF503-AS2, ZNF507, ZNF512, ZNF518B, ZNF521, ZNF529, ZNF532, ZNF540, ZNF544, ZNF550, ZNF552, ZNF557, ZNF558, ZNF561, ZNF562, ZNF565, ZNF576, ZNF581,
ZNF585A, ZNF587, ZNF592, ZNF599, ZNF606, ZNF614, ZNF615, ZNF616, ZNF618, ZNF625, ZNF627, ZNF639, ZNF653, ZNF655, ZNF664, ZNF667, ZNF671, ZNF678, ZNF680, ZNF695, ZNF7, ZNF70, ZNF700, ZNF703, ZNF706,
ZNF707, ZNF71, ZNF710, ZNF721, ZNF738, ZNF740, ZNF764, ZNF765, ZNF766, ZNF770, ZNF771, ZNF789, ZNF805, ZNF818P, ZNF830, ZNF837, ZNF839, ZNF84, ZNF850, ZNF862, ZNF92, ZNG1A, ZNG1F, ZNHIT2, ZNRF2,
ZRANB1, ZRANB3, ZRSR2, ZSCAN21, ZSCAN31, ZSCAN32, ZSCAN9, ZSWIM7, ZW10, ZWILCH, ZXDA, ZYG11B, ZZEF1, ZZZ3

Gene list: rnf2 20805357 u2os osteosarcoma lof human gpl570 gse23035
Study: GSE23035
